BD-74-LH52_1uM
Homo sapiens, Harmonizome dataset NIBR DRUG-seq U2OS MoA Box Gene Expression Profiles

Dose=1uM, 1,1,1,3,3,3-Hexafluoropropan-2-yl 3-(1-phenylpyrazol-3-yl)azetidine-1-carboxylate targeting MGLL (Novartis, 137635585)

Link: https://pubchem.ncbi.nlm.nih.gov/compound/137635585
Set type: drug perturbation
Association: gene-drug perturbation associations by differential expression of gene following drug perturbation
Measurement: gene expression by RNA-seq

Increased expression (2):
CA3, ELOB

Decreased expression (6):
- MIF4GD (MIF4G domain containing)
- ESPL1 (extra spindle pole bodies like 1, separase)
- CDC50A (cell division cycle 50 P4-ATPase accessory subunit A)
- SLC9D1 (solute carrier family 9 member D1)
- GLS2 (glutaminase 2)
- TNFAIP8L2-SCNM1 (TNFAIP8L2-SCNM1 readthrough)
